Organism: Homo sapiens
Source: Harmonizome dataset Tahoe Therapeutics Tahoe 100M Perturbation Atlas
Set type: drug perturbation
Association: gene-drug perturbation associations by differential expression of gene following drug perturbation
Measurement: gene expression by RNA-seq

Increased expression (100):
PDE10A, SMOC1, NR3C1, HIVEP2, SNAP25, VGF, MCL1, HUWE1, FNDC3A, ADARB2, PDE4D, NCKAP5, ASPH, MDGA2, MYH9, SLC38A2, SGIP1, ELL2, GBE1, HNRNPA2B1, FAT1, IVNS1ABP, DGKD, AHR, GRAMD4,
MPRIP, PLOD2, LSAMP, NRXN1, APP, TMEM255B, PRELID2, BNIP3L, RNF144A, SIK2, NUP58, SLC7A2, TOP2B, ADARB1, PCM1, NBAS, TRIP12, LIMCH1, AGAP1, MYO1B, ANKH, MSN, CTNNA1, SPTBN1, SFPQ,
NEDD4L, PSD3, PBX3, HSPA8, USP9X, PICALM, PCSK1, AUTS2, XRN2, COA1, YTHDC1, PSME4, APBB2, ZNF407, TENM1, PCCA, RPL4, UMAD1, DST, RUNX1, IGF1R, UBR5, ADAR, BACE2, TTC19,
PCBP3, ASCC3, LRRTM4, ELOVL5, SPTAN1, VPS13B, STAT1, HYOU1, PPP6R3, MBNL1, VMP1, PRPF8, EZH2, KDM4C, ADAM17, AUH, ATP2B1, MBTPS1, WDR26, ANKRD36, AKAP13, RIMBP2, SINHCAF, DOT1L, FCHSD2

Decreased expression (100):
- NALF1 (NALCN channel auxiliary factor 1)
- PTMA (prothymosin alpha)
- HSP90B1 (heat shock protein 90 beta family member 1)
- MT2A (metallothionein 2A)
- STC1 (stanniocalcin 1)
- GAPDH (glyceraldehyde-3-phosphate dehydrogenase)
- IGFBP5 (insulin like growth factor binding protein 5)
- IGFBP2 (insulin like growth factor binding protein 2)
- HSP90AA1 (heat shock protein 90 alpha family class A member 1)
- SNTG1 (syntrophin gamma 1)
- KCNB2 (potassium voltage-gated channel subfamily B member 2)
- NRG1 (neuregulin 1)
- NDRG1 (N-myc downstream regulated 1)
- PEG10 (paternally expressed 10)
- FTL (ferritin light chain)
- ACTG1 (actin gamma 1)
- GPC6 (glypican 6)
- CALCA (calcitonin related polypeptide alpha)
- KCND2 (potassium voltage-gated channel subfamily D member 2)
- GPC5 (glypican 5)
- RPL26 (ribosomal protein L26)
- ESRRG (estrogen related receptor gamma)
- SYT1 (synaptotagmin 1)
- RPS8 (ribosomal protein S8)
- RIMS2 (regulating synaptic membrane exocytosis 2)
- RPS21 (ribosomal protein S21)
- EGR1 (early growth response 1)
- NKAIN2 (sodium/potassium transporting ATPase interacting 2)
- GNAS (GNAS complex locus)
- RPS6 (ribosomal protein S6)
- MAP1B (microtubule associated protein 1B)
- CACNA1A (calcium voltage-gated channel subunit alpha1 A)
- RPLP1 (ribosomal protein lateral stalk subunit P1)
- RPS3 (ribosomal protein S3)
- TSHZ2 (teashirt zinc finger homeobox 2)
- HSPA5 (heat shock protein family A (Hsp70) member 5)
- S100A9 (S100 calcium binding protein A9)
- ATP5F1E (ATP synthase F1 subunit epsilon)
- CNKSR3 (CNKSR family member 3)
- GRIK1 (glutamate ionotropic receptor kainate type subunit 1)
- RPL37A (ribosomal protein L37a)
- LOC112694756 (uncharaterized LOC112694756)
- RPL5 (ribosomal protein L5)
- ADGRL2 (adhesion G protein-coupled receptor L2)
- FOXC1 (forkhead box C1)
- RPL23 (ribosomal protein L23)
- RPL11 (ribosomal protein L11)
- TPT1 (tumor protein, translationally-controlled 1)
- TMSB4X (thymosin beta 4 X-linked)
- ZBTB20 (zinc finger and BTB domain containing 20)
- RIT2 (Ras like without CAAX 2)
- TMSB10 (thymosin beta 10)
- RPL12 (ribosomal protein L12)
- UQCRB (ubiquinol-cytochrome c reductase binding protein)
- RPL37 (ribosomal protein L37)
- CCDC88A (coiled-coil and HOOK domain protein 88A)
- CPE (carboxypeptidase E)
- IFI6 (interferon alpha inducible protein 6)
- RPL31 (ribosomal protein L31)
- PDIA3 (protein disulfide isomerase family A member 3)
- NIPBL (NIPBL cohesin loading factor)
- RPL8 (ribosomal protein L8)
- RPL38 (ribosomal protein L38)
- SSR2 (signal sequence receptor subunit 2)
- B2M (beta-2-microglobulin)
- KPNB1 (karyopherin subunit beta 1)
- CHCHD2 (coiled-coil-helix-coiled-coil-helix domain containing 2)
- CHGA (chromogranin A)
- ATP5F1B (ATP synthase F1 subunit beta)
- RPS27A (ribosomal protein S27a)
- P4HB (prolyl 4-hydroxylase subunit beta)
- SCG2 (secretogranin II)
- PGK1 (phosphoglycerate kinase 1)
- TOP2A (DNA topoisomerase II alpha)
- RORA (RAR related orphan receptor A)
- SEZ6L2 (seizure related 6 homolog like 2)
- RPS16 (ribosomal protein S16)
- RBM25 (RNA binding motif protein 25)
- RPS25 (ribosomal protein S25)
- SEC11C (SEC11 homolog C, signal peptidase complex subunit)
- RACK1 (receptor for activated C kinase 1)
- RPS29 (ribosomal protein S29)
- RPL35A (ribosomal protein L35a)
- RPS5 (ribosomal protein S5)
- RPS23 (ribosomal protein S23)
- KTN1 (kinectin 1)
- RPL36A (ribosomal protein L36a)
- BCL2 (BCL2 apoptosis regulator)
- RPLP0 (ribosomal protein lateral stalk subunit P0)
- CACNA1D (calcium voltage-gated channel subunit alpha1 D)
- RPL36AL (ribosomal protein L36a like)
- RPS19 (ribosomal protein S19)
- RPS17 (ribosomal protein S17)
- RPLP2 (ribosomal protein lateral stalk subunit P2)
- NIPSNAP2 (nipsnap homolog 2)
- GNB1 (G protein subunit beta 1)
- RPL34 (ribosomal protein L34)
- RPL19 (ribosomal protein L19)
- HMGB1 (high mobility group box 1)
- ZBTB7C (zinc finger and BTB domain containing 7C)

Gene list: Fusidic acid_SHP-77
Fusidic acid perturbation in SHP-77 cell line (Tahoe Therapeutics)
